Gene list: CPC012 MCF7 24H-BRD-K50659736-10.0
Species: Homo sapiens
Database: Enrichr library LINCS L1000 Chem Pert
Set type: genes differentially expressed after treatment with a drug or compound
Resource: https://clue.io/

Up-regulated or higher (67):
- IFI44L (interferon induced protein 44 like)
- ADA (adenosine deaminase)
- IL27RA (interleukin 27 receptor subunit alpha)
- WASHC3 (WASH complex subunit 3)
- ZSCAN18 (zinc finger and SCAN domain containing 18)
- CLN8 (CLN8 transmembrane ER and ERGIC protein)
- PLSCR2 (phospholipid scramblase 2)
- CCDC92 (coiled-coil domain containing 92)
- IL16 (interleukin 16)
- MEST (mesoderm specific transcript)
- MACROH2A1 (macroH2A.1 histone)
- AKT3 (AKT serine/threonine kinase 3)
- SRPK3 (SRSF protein kinase 3)
- CCDC144A (coiled-coil domain containing 144A)
- MFNG (MFNG O-fucosylpeptide 3-beta-N-acetylglucosaminyltransferase)
- BBIP1 (BBSome interacting protein 1)
- PROM1 (prominin 1)
- SLC30A10 (solute carrier family 30 member 10)
- SNAP25 (synaptosome associated protein 25)
- AKR1C3 (aldo-keto reductase family 1 member C3)
- ADD3 (adducin 3)
- DICER1 (dicer 1, ribonuclease III)
- CD63 (CD63 molecule)
- KNL1 (kinetochore scaffold 1)
- MEAK7 (MTOR associated protein MEAK7)
- NOX4 (NADPH oxidase 4)
- ADAR (adenosine deaminase RNA specific)
- SLC29A1 (solute carrier family 29 member 1 (Augustine blood group))
- ABCA6 (ATP binding cassette subfamily A member 6)
- CHD5 (chromodomain helicase DNA binding protein 5)
- SLC38A6 (solute carrier family 38 member 6)
- ARHGAP26 (Rho GTPase activating protein 26)
- SERPINB3 (serpin family B member 3)
- XK (X-linked Kx blood group antigen, Kell and VPS13A binding protein)
- ZSCAN2 (zinc finger and SCAN domain containing 2)
- RPAP1 (RNA polymerase II associated protein 1)
- ANK1 (ankyrin 1)
- KLK10 (kallikrein related peptidase 10)
- ATXN2L (ataxin 2 like)
- KCNF1 (potassium voltage-gated channel modifier subfamily F member 1)
- NFIB (nuclear factor I B)
- PPP2R5D (protein phosphatase 2 regulatory subunit B'delta)
- DR1 (down-regulator of transcription 1)
- GPC1 (glypican 1)
- RASA1 (RAS p21 protein activator 1)
- H2AX (H2A.X variant histone)
- USP14 (ubiquitin specific peptidase 14)
- PACRG (parkin coregulated)
- NCKAP1 (NCK associated protein 1)
- RNASEH2A (ribonuclease H2 subunit A)
- OCEL1 (occludin/ELL domain containing 1)
- ACTL7A (actin like 7A)
- PLS1 (plastin 1)
- PIP (prolactin induced protein)
- ATG10 (autophagy related 10)
- CACNB2 (calcium voltage-gated channel auxiliary subunit beta 2)
- ATP6V0E1 (ATPase H+ transporting V0 subunit e1)
- DDX31 (DEAD-box helicase 31)
- NPR2 (natriuretic peptide receptor 2)
- CARHSP1 (calcium regulated heat stable protein 1)
- AKTIP (AKT interacting protein)
- MMP1 (matrix metallopeptidase 1)
- GTPBP8 (GTP binding protein 8)
- ARHGEF10 (Rho guanine nucleotide exchange factor 10)
- MTMR1 (myotubularin related protein 1)
- GSAP (gamma-secretase activating protein)
- ATP2B1 (ATPase plasma membrane Ca2+ transporting 1)

Down-regulated or lower (44):
ADAM5, ADCY1, ALAD, ALG6, AP3S2, APOO, ASGR2, ASH1L, ATF6, BTBD7, CAV1, CCKBR, CD47, CDC6, CDK2, CES3, CHKA, CHRNG, CHST2, CNTLN, CYP1A1, CYP2D6, DEGS1, DNAJC9, DUSP3,
ELAVL4, ERBB2, ETS2, FZD7, GNPDA1, GRN, GZMK, KNG1, MAPKBP1, NT5DC2, P2RY13, PAFAH1B3, PLEKHH3, PSME2, RBM15B, STAT5B, TGFBR2, TIMM17B, ZC2HC1C
